Genes Enriched In Quiescent Vs Activated NSCs PMID29983386
Mus musculus, Enrichr library HDSigDB Mouse 2021

Study: PMID:29983386
Set type: gene signatures collected for Huntington's disease research
Resource: https://www.hdinhd.org/

Genes (417):
Acaa2, Selenop, Gjb2, Sptbn1, Ccdc80, Laptm4b, Ttyh3, Ttr, Cog3, Crim1, Cdh10, Nkiras1, Dlg1, Smpdl3a, Agpat3, Kcnma1, Dop1b, Mgat5, Atp8a1, Amn1, Pdgfrb, Nrcam, Ece1, Ghr, Klf9,
Smim3, Mmd, Olfml1, Fads6, Cd47, Itpr2, Dgkh, Agmo, Dock10, Fgfr2, Dock5, Fut9, Ptprd, Phyhipl, Rarres1, Rarres2, Tox2, Cnp, Scn2b, Brinp3, Tspan15, Tmem47, Carmil1, Sparcl1, Ppp2r2b,
Lcat, Slc4a4, Opalin, Atp1b1, Ank3, Sema4a, Slc1a4, Stk38l, Tppp, Vamp8, Ephx2, Nr1d1, Agpat5, Naaa, Ptch1, Ptgds, Limch1, Cacna2d2, Dner, Scamp1, Olig1, Tmem106b, Rnf13, Mt3, Lmbrd1,
Slc6a11, Atp1a2, Emc1, Vcam1, Aldh2, Glmp, Fbxo2, Ppp1r16b, Abhd14b, P2rx4, Cpeb4, Sesn1, Rgma, Rbms1, Hbegf, Acadvl, Il33, Tmem129, Kif1b, Nipa1, Evi2a, Sdhaf2, Kctd21, Prnp, Asah1,
Gabbr1, Cdh19, Gphn, Dexi, Vipas39, Fzd2, Ttyh1, Col1a1, Lrrn2, Slc6a1, App, Paqr7, Maoa, Cables1, Abcg4, Abca2, Tmem229a, Slc13a5, Sdc2, Astn2, Tspan2, Rbl2, Stt3b, Fbh1, Map7,
Timp3, Enpp2, Pcdh9, Adora2b, Sgip1, Sqor, Agl, Scg3, Baalc, Pigs, Epas1, Fxyd1, Rasa2, Ncan, Sgms1, Wnt7b, Slc12a4, Mgat4a, Itih5, Gnb5, Tmem278, Ednrb, Hsd11b1, Mbnl2, Tmem63a,
Dclk1, Fermt2, Btbd17, Slc1a2, Chn2, Rasgrp1, Plcd1, Sez6l2, Nedd4l, Ifit3, Cpeb3, Slc1a3, Lrig1, Trpm3, Slc7a10, Slc27a1, S1pr1, Mapk8ip3, Fkbp10, Pld2, Myo1d, Tspan9, Slc39a14, Phlda3, Daam2,
Slc7a2, Ptn, Retreg1, Clu, Aqp4, Cadm2, Gsn, Calm3, Naga, Ugt1a9, Epb41l3, Gucy1a1, Tprkb, Hepacam, Folh1, Slc30a1, Aldoa, Os9, Dhrs3, Spock3, Cd81, Tm2d2, Phlpp1, Ddhd1, Slc9a9,
Gja1, Appl2, Arhgef17, Syne1, Arhgap26, Chchd10, Itgb5, Ldhb, Prex2, Arap2, Caskin2, Kalrn, Gpam, Gna12, Ak4, Fbxo10, Fam228b, Pla2g7, Id2, Acsbg1, Mmd2, Lrp4, Atp6v0c, Slc44a1, Gdf10,
Gabrg1, Rab31, Pcyt1b, Slc15a2, Acsl6, Slc24a3, Gaa, Atp13a4, Cdh20, Irak2, Spock1, Grid2, Eogt, Megf10, Slc2a1, Fjx1, Apc2, Rdh14, Sash1, Lipa, Papss2, Wls, Cyp7b1, Tnik, Aldoc,
Itm2b, Neat1, Gnai1, Degs1l, Slc46a3, Calm2, Soat1, Lifr, Selenos, Slc39a12, Ncam2, Fcgrt, Hacd3, Cystm1, Pcdh10, Enho, Rpe65, Slc7a11, Hlf, Tk2, Aplp1, Dpysl4, Plpp3, Slc25a53, Ugp2,
Arhgef4, Ugt1a1, Tmem176a, Slc29a3, Crym, Wfs1, Tlcd4, Xpr1, Eps8, Septin4, Serinc1, Anks1b, Cotl1, Cd302, Arsa, Adamts4, Atp6v0b, Mog, St6galnac5, Abtb2, Gm773, Fzd6, Ank2, Glul, Csgalnact1,
Abcg1, Hapln1, Kcna2, Kif1c, Cd151, Znrf3, Calm1, Calr, Ndrg1, Tmem164, Pitpnc1, Ncam1, Cpeb2, Msi1, Caskin1, Pde8b, Rgcc, Tmem8b, Tlr3, Ddhd2, Man2b2, Vwa1, Tmod2, Dio2, Ppp1r3g,
Micall2, Tril, Ids, Acsl3, Cxcl14, Cspg5, Rora, Galnt4, Tmem100, Map7d1, Ndp, Mag, Cadm1, Sgcb, Slc35f6, Hexb, Sdf2, Fam107a, Gpr155, Cdc37l1, F3, Aldh7a1, Aldh6a1, Gnao1, Tmx3,
Ermn, Mid2, Sox9, Gprc5b, Pcdh7, Adcyap1r1, Sdc4, Slc22a4, Lgi4, Gabrb1, Pygb, Fgf1, Sod3, Msmo1, Rorb, Malat1, Mfap3l, Ednra, Gpr146, Slc20a1, Shisa9, Slc38a3, Dhrs7, Kirrel3, Ablim1,
Stxbp3, Fgfr3, Lamp2, Myorg, Abhd3, Ugt1a5, Mfge8, Pttg1ip, Kank1, Tmem50b, Grm3, Atp1b2, Clmn, Crot, Gpm6a, Gde1, Oaf, Psap, Pip4k2a, Mbp, Ccn1, Chpt1, Dmp1, Ntm, Tns1,
Src, Itgav, St6gal1, Nat8f6, Lfng, Tspan7, Leng8, Lypd6, C1ql3, Aox1, Rrbp1, Ctsl, Tmem151a, Ppil6, Cd38, Lamp1, Pomt2
